Set: BRD-K35716340_-666_SW620_6.0_h_12.0_um
Species: Homo sapiens
Database: Harmonizome dataset LINCS L1000 CMAP Signatures of Differentially Expressed Genes for Small Molecules
Set type: small molecule perturbation
Association: gene-small molecule associations by differential expression of gene following small molecule perturbation
Measurement: gene expression by L1000 assay

Increased expression (39):
STEAP1 VCAM1 PDE4B PLAGL1 CCND2 CXCL10 RABGAP1L TPD52L1 TOP2A CXCL11 EIF1 VEGFA SERINC5 GBP1 IFI16 AMIGO2 SSPN CREG1 PFKM PRNP RCBTB1 STK26 HEPH INTS13 1060P11.3
PPM1B PXDN ATP8A1 SERPINB9 CTSS ITM2A SAMSN1 RAB40B DMD CYP1B1 MN1 CD69 IGFBP5 TRIB3

Decreased expression (42):
- LPL (lipoprotein lipase)
- QDPR (quinoid dihydropteridine reductase)
- TUBB2A (tubulin beta 2A class IIa)
- PRDX2 (peroxiredoxin 2)
- FOSL1 (FOS like 1, AP-1 transcription factor subunit)
- MT1E (metallothionein 1E)
- SET (SET nuclear proto-oncogene)
- PEBP1 (phosphatidylethanolamine binding protein 1)
- ARFIP2 (ARF interacting protein 2)
- FABP7 (fatty acid binding protein 7)
- KCNJ16 (potassium inwardly rectifying channel subfamily J member 16)
- FOXO3 (forkhead box O3)
- CDK6 (cyclin dependent kinase 6)
- UCP2 (uncoupling protein 2)
- MYL9 (myosin light chain 9)
- ZBTB16 (zinc finger and BTB domain containing 16)
- MSLN (mesothelin)
- AQP3 (aquaporin 3 (Gill blood group))
- RPL27A (ribosomal protein L27a)
- TENT5A (terminal nucleotidyltransferase 5A)
- RPL37A (ribosomal protein L37a)
- SCARB2 (scavenger receptor class B member 2)
- DEFB1 (defensin beta 1)
- PLK1 (polo like kinase 1)
- ID1 (inhibitor of DNA binding 1)
- STXBP2 (syntaxin binding protein 2)
- FOLR1 (folate receptor alpha)
- CST3 (cystatin C)
- KLK11 (kallikrein related peptidase 11)
- GPX3 (glutathione peroxidase 3)
- IGFBP2 (insulin like growth factor binding protein 2)
- IGF2BP3 (insulin like growth factor 2 mRNA binding protein 3)
- RPL36 (ribosomal protein L36)
- ATP5F1D (ATP synthase F1 subunit delta)
- SCGB1A1 (secretoglobin family 1A member 1)
- JADE1 (jade family PHD finger 1)
- S100A2 (S100 calcium binding protein A2)
- CTSH (cathepsin H)
- NFIB (nuclear factor I B)
- SORD (sorbitol dehydrogenase)
- CXCL14 (C-X-C motif chemokine ligand 14)
- CYBA (cytochrome b-245 alpha chain)
